Organism: Homo sapiens
Source: Enrichr library LINCS L1000 Chem Pert
Set type: genes differentially expressed after treatment with a drug or compound
Resource: https://clue.io/

Up-regulated or higher (40):
- RARRES1 (retinoic acid receptor responder 1)
- TMPRSS2 (transmembrane serine protease 2)
- CNN1 (calponin 1)
- SRGN (serglycin)
- CRYM (crystallin mu)
- AQP3 (aquaporin 3 (Gill blood group))
- COL5A2 (collagen type V alpha 2 chain)
- ELANE (elastase, neutrophil expressed)
- TACSTD2 (tumor associated calcium signal transducer 2)
- PCP4 (Purkinje cell protein 4)
- HOPX (HOP homeobox)
- CRIM1 (cysteine rich transmembrane BMP regulator 1)
- ACTG2 (actin gamma 2, smooth muscle)
- PALLD (palladin, cytoskeletal associated protein)
- EDN1 (endothelin 1)
- NPTX1 (neuronal pentraxin 1)
- CEACAM5 (CEA cell adhesion molecule 5)
- IGFBP2 (insulin like growth factor binding protein 2)
- BEX1 (brain expressed X-linked 1)
- PLAC8 (placenta associated 8)
- IGF1R (insulin like growth factor 1 receptor)
- CD9 (CD9 molecule)
- CASP10 (caspase 10)
- TUBB6 (tubulin beta 6 class V)
- ARID5B (AT-rich interaction domain 5B)
- IRS2 (insulin receptor substrate 2)
- TFPI2 (tissue factor pathway inhibitor 2)
- CTBP2 (C-terminal binding protein 2)
- MXRA7 (matrix remodeling associated 7)
- GSN (gelsolin)
- MMP7 (matrix metallopeptidase 7)
- OLFM4 (olfactomedin 4)
- CEACAM6 (CEA cell adhesion molecule 6)
- HSD17B11 (hydroxysteroid 17-beta dehydrogenase 11)
- TFPI (tissue factor pathway inhibitor)
- PRR15L (proline rich 15 like)
- CSRP2 (cysteine and glycine rich protein 2)
- LMOD1 (leiomodin 1)
- KRT18 (keratin 18)
- CFD (complement factor D)

Down-regulated or lower (14):
ALDH3B2, CD36, DDIT4, FABP5, GALNT2, IARS2, INSIG1, LBP, LTF, PLEKHM1, SCD, STK10, THBD, TIMM9

Gene set: LJP005 HA1E 24H-BYL719-3.33
